Organism: Rattus norvegicus
Source: Enrichr library DrugMatrix
Set type: genes differentially expressed in rat or human cells and tissues after a compound
Resource: https://ntp.niehs.nih.gov/drugmatrix/

Up-regulated or higher (290):
Cct2, Wdr18, Eif2s1, Mag, Rab11a, Folr1, Hdac6, Rhoc, Anpep, Gprc5c, Selenof, Khk, Nat8f3, Plpbp, Mrpl9, Scoc, Ppp1ca, Ccdc126, Fbxw5, Samm50, Urod, Macrod1, Tns1, Ctsl, Nlgn2,
Tspan3, Tbca, Rps17, Tmem14c, Gpx3, Cdc50a, Tpt1, Rsrc2, Timm13, G0s2, Timm8a1, Map4k3, Fmc1, Kcna2, Tmem223, Slc22a1, S100a16, Id3, Rbpms, Scnm1, Lsm14a, Ndufs6, Pex39, Ggh, Atp6v0b,
Cryz, Abcb6, Haao, Ppp1r1a, Osgin1, Zfp36l1, Atp5mf, Napa, Cx3cl1, Psme1, Churc1, Nrep, Nubp1, Tmem252, Ephx2, Dnaja2, Tarbp2, Tmlhe, Ctsf, Thada, Vegfa, Pex5, Nfe2l2, Atp1b1, Dusp11,
Arhgap21, Pdcd2, Trappc1, Ndufb8, Ccdc12, Ywhae, Prss8, Fahd2a, Ube2b, Wapl, Mat2b, Usp33, Rbis, Stt3b, Anxa1, Tmem116, Kgd4, Eef1b2, Cmbl, Kifc1, Cox7b, Gdi2, C13h1orf116, St3gal6, Kmt2c,
Arl1, Luc7l2, Phb2, Rps6, Grhpr, Cln6, Cisd3, Polr2i, Popdc2, Acadvl, Sar1b, Pfdn5, Lamtor2, Pah, Klk1b3, Irf7, Tmem256, Actl6a, Prodh2, Sostdc1, Rpl13a, LOC690109, Mrpl16, Cpa3, Ran,
Lypla1, Mrps33, Slc9a3, Rpl6, Tmem50a, Dus1l, Slc2a5, Itm2c, Rps10, Itpa, Mrpl32, Mtx2, Brk1, Washc3, Pgcka1, Aldh6a1, LOC685548, Oas1k, Thnsl2, Rnpc3, Zfand6, Ankrd10, Nudt14, Calml4, Dnajc8,
Yrdc, Baz1b, Otud4, Nme1, Pdcd6ip, Ubl3, Kti12, Slc25a4, Jade1, Psmb7, Atp5mc1, Atg12, Fgf9, Laptm4b, Atp5f1c, Naxe, Cstb, Rbm10, Selenoh, Pfdn1, Mrps7, Tagln2, Dennd6a, LOC100125365, Umod,
Cops4, Hexa, Ncbp1, Timm10, Hspe1, Pnpt1, Apoo, Mrpl15, Hypk, Coq3, Rbp1, Med21, Thap3, Bbs2, Nudt16l1, Defb1, Krcc1, Emc2, Rpl35a, Glyatl2, Ankrd13c, Clpp, Rnf128, Gsta2, Tmed9,
Hdip1, Etfb, Uqcc2, Mcrip2, Bola1, Rbbp7, Snrnp27, Sertad1, Col4a5, Eif3h, Ren, C5h1orf210, Pts, Lrrc42, As3mt, Id2, Commd6, G3bp2, Cdh1, Dram2, Grpel1, Gss, Ppfia4, Coprs, B3galnt1,
Mgat4b, Cdv3l1, Cmpk1, Atp5po, Lsm5, Mif, Psmc2, Erlin1, Dnpep, Chmp5, Aadat, Son, Mpp1, Ammecr1l, Atp5mc2, Ptcd3, Glrx3, Rho, Gclc, Hsd17b10, Eif4a1, Smagp, Hmga2, Gucy1b2, Rps7-ps20,
Psmb4, Mgp, Gstp1, Pyroxd2, Cog2, Sft2d1, Tst, Inmt, Exosc4, Ppp1cb, Glul, Klc4, Hif1a, HIAT1, Nipsnap1, Kdelr2, Tmed7, Adnp, Trpm7, Tmem208, Use1, LOC103690178, Psmb3, Ndufs2, Ddx27,
Fth1, Rps3a, Cnot10, Hmgb1, Babam2, Hao2, Cggbp1, Diaph1, Rexo2, Cox14, Prodh1, Rpl39, Ezr, Ppp2ca, Rps15

Down-regulated or lower (310):
Ndufb11, Taldo1, Vdac3, Dcxr, Abca2, C18h18orf32, RGD1565157, Idi1, Ppp2r1b, Grn, H1f0, Rpl32, Tram1, Ccn2, Fam107b, Acta2, Micos10, Ndrg1, Hsbp1, Lyz2, Cryab, Alas2, Csrp1, Rida, Rfk,
Ephx1, Irf2bpl, Gfm1, Hpgd, Hibadh, Pdk2, Mrps16, Ldha, Agxt2, Cpd, Mxd4, Tardbp, Cycs, Mpnd, Selenop, Kiaa1191, Slc25a3, Pum2, Acox1, Rnls, Rpsa, Slc4a4, Mrpl30, C13h1orf115, Tgoln2,
Rnf130, Dek, Ibsp, Ndufs7, Cbs, Rin2, Nudt4, Pgk1, Tprg1l, Npc2, Palm2akap2, Gstm1, Gsta3, Myh9, Tsc22d3, Acaa2, Psma6, Pold4, Slc3a1, Atp5mc3, Vmp1, Stard7, Psmc4, Apoe, Pacc1, Fh,
Bckdk, Tsc22d1, RT1-Da, Sult1c2a, Plac8, Dio1, Ugdh, Sccpdh, Echs1, Ptgds, Depp1, Mrps23, Snx6, Ccni, Klf9, Ak3, Ostf1, Tmem183a, Acy1, Smpd1, Zfp354a, Fhl1, Cd63, UGT1A6, Pck1,
Ldhb, Serf2, Stmn1, Pcolce, Spp1, Atp6ap2, Coq7, Msmo1, Ptgr2, Acadm, Atf3, Gatm, Bkgd, Mpc1, Mrpl27, Nfib, Comt, Atp1b3, Hnrnpk, Fxyd2, Uqcrh, Gadd45a, Rpl10a, Rack1, Sparc,
Hadh, Banf1, Prpf3, Acat1, Lmcd1, Pole4, Smim7, Krt7, Akr1a1, Spp2, Crym, P4hb, Dstn, Acad8, Kmo, Atp5pb, Coa5, Inhbe, Slc25a10, Rpl10, Prph, Ccng1, Cdc42, Snx5, Pnrc1,
Ipmk, Maf, Pccb, Sod1, Raly, Hspa8, Nit1, Tmbim6, Fbln5, Idh3g, Rbpms2, Retsat, Immt, Dusp3, Akr7a3, Gnb1, Wdfy1, Btg2, Nisch, Tacr1, Atp2b1, Psma4, Pecr, Sypl1, Ddc,
Sdcbp, Herpud1, Cpq, Cxxc5, Mrfap1, Egf, Camk2n1, Vps29, Igfbp5, Eif4g2, Cubn, Atp6v1f, Ap2m1, Rps19, Ip6k1, Prdx1, Sft2d2, Psat1, Wsb2, Copb2, Pxmp4, Ces1c, Esd, Cxcl12, Nlrp6,
Rps11, Adora3, Snw1, Sdhd, Pdia3, Tuba1b, Acss2, Ndufb5, Atrnl1, Mecom, Rad23b, Fmo3, Etnk1, Perp, Ldhd, Iah1, Ltbp4, Tpm4, Mgll, Rnf5, Degs1, Epcam, Psmd2, Calb1, Mrps24,
Nnt, Ifrd1, Pcbp1, RGD1564906, Lrp2, Cops9, Fbp1, Pttg1ip, Atp5f1a, Tnc, Msl2, Nme2, Sub1, Pgm2, Pcca, Tmed2, Pgrmc1, S100a13, Btf3, Nit2, Stradb, Btbd1, Pabir1, Cd74, Ppp1cc,
Ilk, Atp5f1d, Fkbp1a, Srsf5, G6pc1, Acsm2, Mtarc2, Gpm6a, Copg1, Slc6a8, Rab11b, Cyp2e1, Ctsh, Tnni3, Rere, Glod5, Mgst1, Uqcrc2, Ugp2, Mrpl17, Hoga1, Atp6v1a, Thap4, Tagln, Copz1,
Me1, Akr1b1, Psma1, Anapc5, Txnip, Dmgdh, Rpl23, Txndc15, Nptxr, Mtch2, Rpl12, Tff3, Msrb1, Fads1, Pklr, Rnasek, Dao, Pitpnb, Hspa5, Calm2, Ldhal1, Abhd14b, Psph, Suclg1, Ddit4l,
Sdhb, Hmgn1, Cisd1, Ccdc47, Adi1, Gabarap, Txn1, Puf60, Ctsd

Set: Enrofloxacin-2000 mg/kg in CMC-Rat-Kidney-3d
